# LJP006 MCF7 3H-alvocidib-10

Organism: Homo sapiens
Source: Enrichr library LINCS L1000 Chem Pert
Set type: genes differentially expressed after treatment with a drug or compound
Resource: https://clue.io/

Up-regulated or higher (87):
ABCC3, ACP6, ACSL3, ADAM9, ALDH1A3, ALDH3A2, ALDH5A1, AMT, ANXA11, ATP2B4, BAG6, BCL11A, CALR, CAV2, CDH2, CEACAM6, CFB, CFI, CHMP5, CKB, CLIC5, COL1A2, COL6A1, COQ8A, CPM,
CXCL1, CXCL3, CXCL8, DCHS1, DDAH1, DDX3Y, DES, DLK1, EIF1AY, EIF5A, ENO2, EPN2, FBN2, G0S2, HLA-DMA, HLA-DQA1, HMGA1, IDH2, IGFBP2, KCNMA1, KDM5D, LCN2, LGMN, MGLL, MUC5B,
MXRA7, P4HA1, PAM, PAPSS1, PCK1, PCOLCE2, PGK1, PHKB, PLA2G2A, PLAGL1, PLOD2, PLS3, PNMA2, PRDX3, RAMP1, RHOV, RPS4Y1, RUBCNL, SAT1, SEL1L3, SEMA3A, SERPINB7, SERPINE2, SORT1, SPRY4,
SRPX, SRPX2, STAT1, STEAP1, SYNM, TCAP, THSD7A, TMEM45A, TNNC1, TPGS2, TPM2, UCHL1

Down-regulated or lower (132):
- WTAP (WT1 associated protein)
- BEX1 (brain expressed X-linked 1)
- AUTS2 (activator of transcription and developmental regulator AUTS2)
- PLK2 (polo like kinase 2)
- CRK (CRK proto-oncogene, adaptor protein)
- IER5 (immediate early response 5)
- JADE2 (jade family PHD finger 2)
- RHOB (ras homolog family member B)
- DUSP4 (dual specificity phosphatase 4)
- H2BC8 (H2B clustered histone 8)
- DDX3X (DEAD-box helicase 3 X-linked)
- RNF6 (ring finger protein 6)
- XIST (X inactive specific transcript)
- AURKA (aurora kinase A)
- WEE1 (WEE1 G2 checkpoint kinase)
- NET1 (neuroepithelial cell transforming 1)
- TASOR2 (transcription activation suppressor family member 2)
- TIMM9 (translocase of inner mitochondrial membrane 9)
- LTF (lactotransferrin)
- CCNF (cyclin F)
- MED13 (mediator complex subunit 13)
- NFKBIA (NFKB inhibitor alpha)
- EIF5 (eukaryotic translation initiation factor 5)
- NTRK2 (neurotrophic receptor tyrosine kinase 2)
- RSL1D1 (ribosomal L1 domain containing 1)
- ARID4B (AT-rich interaction domain 4B)
- BAMBI (BMP and activin membrane bound inhibitor)
- GSPT2 (G1 to S phase transition 2)
- UMPS (uridine monophosphate synthetase)
- NFIL3 (nuclear factor, interleukin 3 regulated)
- BAG5 (BAG cochaperone 5)
- IMP3 (IMP U3 small nucleolar ribonucleoprotein 3)
- TMEM243 (transmembrane protein 243)
- TBP (TATA-box binding protein)
- GRWD1 (glutamate rich WD repeat containing 1)
- RND3 (Rho family GTPase 3)
- APPBP2 (amyloid beta precursor protein binding protein 2)
- SCGB2A2 (secretoglobin family 2A member 2)
- ASF1A (anti-silencing function 1A histone chaperone)
- CHSY1 (chondroitin sulfate synthase 1)
- CDC25A (cell division cycle 25A)
- BTG2 (BTG anti-proliferation factor 2)
- CEBPB (CCAAT enhancer binding protein beta)
- GATA3 (GATA binding protein 3)
- SPR (sepiapterin reductase)
- NOL11 (nucleolar protein 11)
- STC2 (stanniocalcin 2)
- ISG20L2 (interferon stimulated exonuclease gene 20 like 2)
- SMAD7 (SMAD family member 7)
- BAZ1A (bromodomain adjacent to zinc finger domain 1A)
- PIK3R1 (phosphoinositide-3-kinase regulatory subunit 1)
- DYRK1A (dual specificity tyrosine phosphorylation regulated kinase 1A)
- CEBPA (CCAAT enhancer binding protein alpha)
- NRIP1 (nuclear receptor interacting protein 1)
- SLC30A1 (solute carrier family 30 member 1)
- KPNA6 (karyopherin subunit alpha 6)
- TNFSF10 (TNF superfamily member 10)
- CLU (clusterin)
- CDC42EP4 (CDC42 effector protein 4)
- TFAP2C (transcription factor AP-2 gamma)
- FZD7 (frizzled class receptor 7)
- RPP38 (ribonuclease P/MRP subunit p38)
- VAV3 (vav guanine nucleotide exchange factor 3)
- DBF4 (DBF4-CDC7 kinase regulatory subunit)
- JUNB (JunB proto-oncogene, AP-1 transcription factor subunit)
- ID1 (inhibitor of DNA binding 1)
- DDX28 (DEAD-box helicase 28)
- AHR (aryl hydrocarbon receptor)
- VEZF1 (vascular endothelial zinc finger 1)
- TSKU (tsukushi, small leucine rich proteoglycan)
- SUV39H1 (SUV39H1 histone lysine methyltransferase)
- TUBD1 (tubulin delta 1)
- WDR43 (WD repeat domain 43)
- IER2 (immediate early response 2)
- ADO (2-aminoethanethiol dioxygenase)
- AKIRIN1 (akirin 1)
- TPD52L1 (TPD52 like 1)
- KRT7 (keratin 7)
- SOX4 (SRY-box transcription factor 4)
- DDIT4 (DNA damage inducible transcript 4)
- BASP1 (brain abundant membrane attached signal protein 1)
- SCAF8 (SR-related CTD associated factor 8)
- CYP1B1 (cytochrome P450 family 1 subfamily B member 1)
- FBP1 (fructose-bisphosphatase 1)
- GABPB1 (GA binding protein transcription factor subunit beta 1)
- SLC3A2 (solute carrier family 3 member 2)
- GATA2 (GATA binding protein 2)
- USP1 (ubiquitin specific peptidase 1)
- CDKN1B (cyclin dependent kinase inhibitor 1B)
- AHNAK (AHNAK nucleoprotein)
- S100A8 (S100 calcium binding protein A8)
- MAFB (MAF bZIP transcription factor B)
- CITED2 (Cbp/p300 interacting transactivator with ED-rich tail 2)
- RRS1 (regulator of ribosome synthesis 1)
- BTG1 (BTG anti-proliferation factor 1)
- TMPO (thymopoietin)
- LMO2 (LIM domain only 2)
- XBP1 (X-box binding protein 1)
- EGR2 (early growth response 2)
- TIPARP (TCDD inducible poly(ADP-ribose) polymerase)
- NEDD9 (neural precursor cell expressed, developmentally down-regulated 9)
- MYC (MYC proto-oncogene, bHLH transcription factor)
- TOB1 (transducer of ERBB2, 1)
- CDCA4 (cell division cycle associated 4)
- SGK1 (serum/glucocorticoid regulated kinase 1)
- DUSP5 (dual specificity phosphatase 5)
- NUP62 (nucleoporin 62)
- DNAJB1 (DnaJ heat shock protein family (Hsp40) member B1)
- MCL1 (MCL1 apoptosis regulator, BCL2 family member)
- PHACTR2 (phosphatase and actin regulator 2)
- ESR1 (estrogen receptor 1)
- GPATCH8 (G-patch domain containing 8)
- PPM1D (protein phosphatase, Mg2+/Mn2+ dependent 1D)
- CX3CR1 (C-X3-C motif chemokine receptor 1)
- KIF14 (kinesin family member 14)
- KLF4 (KLF transcription factor 4)
- TFAP2A (transcription factor AP-2 alpha)
- GEM (GTP binding protein overexpressed in skeletal muscle)
- SESN1 (sestrin 1)
- IER3 (immediate early response 3)
- ZFP36L2 (ZFP36 like 2 zinc finger CCCH-type)
- ELF1 (E74 like ETS transcription factor 1)
- YTHDF1 (YTH N6-methyladenosine RNA binding protein F1)
- TSC22D2 (TSC22 domain family member 2)
- ARL4A (ARF like GTPase 4A)
- ZNF217 (zinc finger protein 217)
- TGIF1 (TGFB induced factor homeobox 1)
- RNMT (RNA guanine-7 methyltransferase)
- RXRA (retinoid X receptor alpha)
- SMG8 (SMG8 nonsense mediated mRNA decay factor)
- ADNP (activity dependent neuroprotector homeobox)
- SLC31A2 (solute carrier family 31 member 2)
